Organism: Homo sapiens
Source: Harmonizome dataset Tahoe Therapeutics Tahoe 100M Perturbation Atlas
Set type: drug perturbation
Association: gene-drug perturbation associations by differential expression of gene following drug perturbation
Measurement: gene expression by RNA-seq

Increased expression (57):
IGF2, PDE4D, RPLP2, FTL, ZC3HAV1, RPS13, TPT1, RPS5, LMO7, LDHA, RPL36, RPS19, SPTBN1, RPS27A, MT2A, RPS17, RPS8, S100A10, SEMA3A, RPL13A, RPS6, RPLP0, RPS12, FN1, FAT1,
ABI3BP, ENO1, EXT1, RPL19, PGK1, SERPINE1, RPL8, RPL37A, SLC39A8, ERC2, PSD3, DST, RPL23, RPS25, RPL27A, PLCB1, RPL7A, LOC112694756, RPL5, MYO1E, ASPH, RPS21, RACK1, RPL18, HSPD1,
RPS3, FNDC3B, TMSB10, HSP90AB1, CANX, ACTG1, PTMA

Decreased expression (44):
ERO1A, EGFR, PTK2, VIM, CXCL8, GBE1, HSP90B1, CD55, SMYD3, GPRC5A, NDRG1, AGAP1, RAB10, EFNA5, HSPA5, PRRC2C, PRKCA, SBF2, ROBO2, GAPDH, TRIO, TENM3, ITGB1, USP34, TPM4,
MYO6, P4HA1, HLA-A, PITPNC1, PLOD2, PKM, DNAJC5, CALR, ANXA2, HSP90AA1, CD44, GNPDA1, RBPJ, PABPC1, EEF2, RPLP1, EIF1, DSCAM, COPA

Gene set: Sonidegib_NCI-H596
Sonidegib perturbation in NCI-H596 cell line (Tahoe Therapeutics)
